# tardbp 19910924 hek293e lof human gpl570 gds3730 (part 2 of 2)

Organism: Homo sapiens
Source: Enrichr library TF-LOF Expression from GEO
Set type: genes differentially expressed after knockdown, knockout, mutation or overexpression of the named gene
Resource: http://www.ncbi.nlm.nih.gov/geo/

Up-regulated or higher, continued:
PGM2L1, 238299_AT, IFT38, PCNX4, KIAA1143, TSC1, AW070573, RAPGEF2, MRE11, KLHL18, PGM3, ZNF33A, SNRNP25, SPSB3, SRPK2, MESD, TGDS, PHB1, CHGB, MAGEE1, AW970888, UHMK1, SPATS2L, TTC39B, BF195312,
EPHB1, GNAI3, IKBIP, EMP2, SGMS2, SEC13, RBM17, C5orf15, ALG10B, ALDH5A1, AA412283, CCHCR1, CHSY1, 222288_AT, N45312, ABRAXAS1, ZNF274, DPY19L3, ICE1, USP32P2, CEP68, MED1, SCN3B, BCOR, GAP43,
ZMYM1, RBM48, ZCRB1, RBSN, ZNF280D, ATP5MC1, GABBR1, RHOA, SUV39H2, FNBP1, ZNF112, ZNF507, DKFZP564C152, C2orf68, MIB1, UBA3, RTN2, KAZN, CYP4V2, SRPRA, SPDL1, ATP6V0A2, CPSF7, ANXA2, YWHAQ,
GUSBP1, HM13, IDH3B, PPIL2, 230757_AT, VANGL1, SLC30A6, MDC1, RAB6B, LAMA3, TMSB4XP8, UCHL3, ERCC2, PALM2AKAP2, GNG7, MAP2, C2orf69, MAGT1, SOD2, ZMYM2, CLNS1A, ZDHHC21, COMMD2, SIRT5, 242398_X_AT,
SYPL2, AUH, BF940192, ACVR2A, SRA1, PTP4A2, CAST, KNDC1, GARRE1, UBE2J2, SOBP, TMEM106B, RUSC1, TLCD2, DLL3, MTSS1, PRPSAP2, PANX1, PHLDB1, AGA, PAPLN, 229395_AT, AW196279, ALG6, TEX30,
PIGY, ARHGAP35, CD47, MATR3, EEF1A1, LOC81691, BC004917, EDA2R, MTRFR, TMEM164, CYSTM1, PPM1H, LAGE3, AW293012, AW298119, FBXO11, LOC100505971, HAUS5, GTPBP4, KIT, RAB27A, ZNF32, FAM27E3, WDFY3, USP2,
DYNLRB1, RIF1, ELP2, ZC3H14, MICOS10, PHF19, CLUH, HMGB3, CCDC93, ELOVL6, CDC14B, SLC25A45, TMEM80, ARF4, MIER3, ATG4C, POLR2J, CSTF3, SMCO4, ENPEP, GPATCH2L, TCF25, GABBR2, MKKS, TWNK,
ACOX1, AA745978, ARMCX4, LUZP6, CALD1, NEFM, NUDT4, IRF2BP2, KMT5C, DDX3X, STEEP1, ZNF830, SETDB2, HLA-DRB5, BE501239, DLX1, OGDHL, STAG2, SNF8, PLIN2, GATAD2A, BIRC5, FZD8, PI4K2B, LOC100288142,
SIRT7, SUGP1, BE673747, YBX1, LOC389906, 243745_AT, FAM149A, TRIM7, C5orf24, ZNF331, FANCI, VAPB, ZNF621, SLC71A1, ALS2, BTN2A2, LOC100509302, ELAPOR2, CCDC28B, SOAT1, SREK1IP1, EEA1, GPR160, NACC1, CCDC12,
AI673025, AW419203, ZNF566, ARHGAP44, USP19, AA748613, IFITM3, UVSSA, USP46, GMFB, DBT, TOLLIP, RPRM, TMEM107, HMMR, TRIOBP, ASRGL1, TYRO3, RSAD1, AI702465, GAK, SMURF1, NAP1L1, CUTC, PKIG,
BRINP3, AI660254, ESD, GRK6, METTL8, CAVIN1, AK021441, NIPSNAP3B, FBXW7, DPH5, ZNF614, RBBP4, ATL3, AMD1, SERBP1, CMTM7, SLC26A2, ECD, ERGIC2, C19orf48P, USP13, AI582773, LPL, HMGN1, RCOR3,
IQCB1, SCARA3, MRPS31, MCM6, DUS1L, ABL2, XYLT2, ZC2HC1A, EYA3, AASDHPPT, RAB8B, CANX, WDR5B, CPLANE1, CIAO2B, NRDC, LOC100132147, SCYL2, ETAA1, HSD17B14, BF000203, COX16, GUCY1B1, SBK1, FDX2,
ATP13A1, RAB11FIP5, USP45, ZNF37BP, SCAND3, COX5A, METAP1, DNAJC18, HOXB-AS3, MCM8, AL566906, CERT1, AW090199, EEF1AKMT3, ADAM17, ADAT3, TCP1, LOC254057, HSPE1, TCEA3, PLEKHH1, CEP97, L3MBTL4, PARD6B, TST,
YWHAZ, GOSR1, PRUNE1, POLG, WFDC21P, CALCB, MVP, EML6, TMPO, ERC1, SEC61A2, ANAPC13, RPAP3, ELAPOR1, ATP5MK, TPM3, ZNF783, FABP5, ZNF284, STXBP6, IREB2, PET117, ITGA9, ELL2, EFNB2,
JPT2, PRDM4, SH3PXD2B, RRP8, POU4F2, MFSD11, SH3BGRL2, ENTR1, GABPB1, LOC100506162, PRKAR2A, NPEPL1, SPG11, TMEM14B, FAM91A1, AI860775, CEP15, DRG2, LTN1, AA708488, HOXA13, MRTFA, TYW3, COMMD6, NFE2L2,
NFXL1, FZD7, RFK, CDYL, SAPCD2, YTHDC2, CCDC86, AI693524, LRRC61, C12orf57, CEP43, AA243143, C8orf76, PDIA4, ZNF285, PABIR2, CYP2E1, KLHL28, POLR1E, DDRGK1, MARVELD1, MARK3, N4BP2, STX6, WWP2,
PLEKHO1, MRPL30, LHFPL2, NREP, MRPL38, NDUFB6, ANKRD36, ARMC8, DCTN1, MTHFD1, CLYBL, PPME1, PDXP, AI690169, ZNF275, LOC100510175, SCARB2, CCNE1, PEX11A, STYXL1, 241910_X_AT, NR2F1, AI742522, RIPPLY3, SPIN1,
242201_AT, DSTN, PARD3, COX17, UQCRC1, ANKHD1-EIF4EBP3, APOO, MKRN1, ELP3, CARMIL1, GLCCI1, FTH1P5, CRIPT, AA809487, MBNL1, THG1L, LPAR3, TMTC1, SFI1, TMA7, PXDN, UBE2J1, SLC30A5, METTL9, GALNT11,
MRC2, SAMD8, CSNK2A1, GTF2A2, FCGRT, TBX1, WDR3, MTPN, 242140_AT, HMOX2, GZF1, KNOP1, LOC100129637, ITGA6, AW082329, SRSF2, EFR3B, 241815_AT, RMP64, AU146924, KCTD18, DDI2, AA825721, NRIP1, MSI2,
SLC35A3, MAT2A, LOC100506661, MYCBP, STAMBP, POLR2H, SRSF5, CBX4, MST1, KIAA0040, RBM15, SLC7A6, LZTFL1, FBXL2, ADGRL1, NUP54, AI590207, C1orf226, MYO9B, AI829721, CHD1L, OGT, CEP192, ARHGAP19, SRF,
PACSIN2, SAFB, E2F3, DOCK7, BCAP31, FAM107B, NSUN6, WAC-AS1, PLAC1, KCNH2, LOC100507773, ABRAXAS2, RPL22L1, CENPV, COQ4, LOC646214, ZNF232, EHD3, CTBP1, TALDO1, PRMT9, N78412, C1orf174, FAM32A, RSF1,
GIT2, VPS13A, GALNT13, ABCC1, PELO, MTMR2, CMTR2, RAB11A, LOC100505854, PLAGL2, RPA1, HERPUD1, AI821780, PGGHG, TNPO1, TMEM184C, ZBTB34, TCF24, AHSA2P, AA699443, DEPTOR, LSM7, TRIM6, POLR1D, FBXO45,
AI652703, MIR210HG, AW149422, KRT10, SRPK1, SLC37A4, AK4, CBX3, TMEM60, RING1, FAM204A, SFT2D1, MTCP1, RASSF3, PGAP6, MPZL1, RIC1, ZNF14, PTPN14, SDHAF1, RHOC, COPS3, GSTM1, CIBAR1, TMEM245,
CYB5R5, AL359605, LYRM4, STK4, STMN1, GOLM1, NEMF, AV704232, PFKP, AA233885, YWHAG, SRSF1, FAM174C, RPL22, MAPK9, FAM162A, KDM3B, AW088363, RSRP1, INPP5F, ABHD5, HSPB8, ILRUN, ANKRD46, XK,
CDK10, ANKS1A, RNF34, R71414, ESYT2, HOXD11, OSER1, BLM, TIGD7, ZNF189, PRXL2A, BE671727, USP34, TFDP1, PLAC8, TAF15, AKIP1, CKLF, NDRG3, CTSH, METTL2A, BC004969, PRR13, TIMM8B, XPC,
LOC100507005, ZBED11, AI760942, ZSCAN26, 208347_AT, DBP, TIMP2, PMEPA1, F2RL1, AW242820, SRR, IFT80, CLSPN, PHACTR4, ZNF689, COQ10B, SKA3, BTN3A3, ZNF419, TRIM23, IPO9, HSPA13, ZNF354A, ALDH1L2, KNTC1,
ARF2P, CDCA8, MRM1, STOM, LYRM7, NMT1, FOXO1, AW451455, CKAP2, DOCK1, PLXNA1, BE348291, LOC100132999, BLOC1S4, TGIF2, CHCHD10, VPS72, PCNX1, DAG1, KIF4A, TOP1, RRP15, ADCK2, COPE, TADA2A,
XIST, ICMT, MID1, CYRIB, C9orf78, MAP2K3, GLMP, PIBF1, ZNF300, VPS52, EPN1, MBOAT2, GPR157, TLNRD1, SH3PXD2A, PXDC1, TOM1L1, WDR74, UCHL5, MAP9, GNB1L, SMCR8, ERO1B, AW770245, MEF2D,
CHSY3, LIG4, CDKN2A, PAK4, TMEM14A, DPH7, MED27, TRPC3, EIF4B, PDZRN3, TIMM17A, ATP5MC3, RBM15B, HECTD2, FRA10AC1, COPS9, CCNB1, WDR13, MYRIP, IKBKB, SLC52A2, EMC9, SIAH2, PCLAF, TMEM143,
YIF1B, BF843343, SON, PRKCA, PPRC1, ABCF1, APTX, ADIPOR2, RPUSD3, ERMARD, TBC1D19, C9orf72, RABL3, TAF9, CNTNAP3, RANBP1, DCAF4, UQCR11, SLC8A1, PAN3, SFXN3, DPF3, CRBN, INSR, NADK,
FBXO9, TLK1, KRTCAP2, HGSNAT, ADPRM, MKRN2, SAR1B, GDPD5, TBX3, BE467383, FAM149B1, PRKCI, COCH, FAM76B, NCBP2AS2, ASPH, COPS2, JADE2, IGFLR1, ENDOG, VPS41, GSS, MTHFD1L, MON1A, DNAJC2,
BG112263, 242751_AT, EIF4ENIF1, CPE, WDR25, ZCCHC9, TIA1, 239423_AT, IPO8, SRPX, GLTP, PDE12, ARL13B, SKIL, CCDC117, BG281679, TBL1XR1, VANGL2, 214801_AT, SYS1-DBNDD2, MRPS30, PTBP1, AI611074, KLHDC10, DCTD,
AKTIP, TBC1D2B, PLPP5, LRCH3, DNPEP, IDH3G, PRTFDC1, TSPAN7, ADRM1, TCTN3, N93663, ZFYVE16, AL559202, GNB4, TROAP, EFCAB7, PCGF5, CLU, RRM2B, LGR5, LMBRD2, NQO1, MRPL33, PRPF38A, RASEF,
ST7L, REXO2, CENPN, NDUFA11, PIAS2, HACE1, TTI2, EXOC4, ZNF655, SYNM, LOC728392, PHLDA3, HBA2, HEBP2, ZFAS1, AI808846, B4GALT1, AL567118, FARP1, 239091_AT, TRIM13, CAPN7, USP32, LOC100507303, CNBP,
BF508868, TIMM29, SVIL, CEMIP2, 239780_AT, SCML2, ZNF738, AGPAT4, BRD3, CEP162, PERP, BACH1, CDK2AP1, NME7, PLCB1, ERI1, CNOT6, CHEK2, PAIP2B, NADSYN1, LOC728543, GPNMB, SMIM8, OSGEP, HLA-DRA,
DTNB, DUSP18, IL6R, BF433570, RFFL, SLC12A2, ZCCHC14, RMI1, AK2, NHLH2, ATP5MF, AI147535, CCNL1, SLC9D1, BRI3BP, AI307760, SNRPA1, SMIM13, ZNF18, ALG13, SLC35A1, LSM14A, DHX36, PSMG3, YBEY,
SNRK, GSE1, B3GNT5, TMEM18, PANK3, ZNF445, CTSA, PDE6D, RELCH, RAVER2, UFL1, PPP3CB, KDELR2, ADISSP, NPM1, PCM1, CDS2, 238902_AT, SLC16A14, GRB2, TMEM87B, M6PR, N62827, EPB41L4B, NHSL3,
HAGLR, SLC35B1, USP39, AI446064, LARS1, LRIG2, 220856_X_AT, AA810258, LOC100507376, AI797678, CIAO1, SPTLC2, NRDE2, 229264_AT, BF055352, BRK1, TBC1D9B, AATF, BG490453, ITPRIPL2, MRPS18A, TAOK3, ZNF615, KLF12, RMDN3,
FKBP11, GTPBP8, VDR, MYO9A, DENND10, WNT3, IVNS1ABP, CFAP20DC, GMPR2, LOC728554, 242261_AT, CTSC, PRPS2, NSD2, AA724147, LOC100128416, AP3B2, GOLGA8A, ZNF234, ASB3, ZNF337, CTTNBP2NL, SCMH1, SAP30, AI653240,
IKZF2, FGFR1OP2, ANKHD1, CTTN, NLRX1, DHX40, ARMH3, LOC439911, NENF, VMA22, IFT122, TRIM27, SGMS1, ST3GAL5, SEC16A, DNLZ, OTUB1, AGK, RNF168, PDIA6, ZNF138, HIF1A, CCNC, HDAC2, AMT,
STAT1, LOC100506268, COQ3, SYT1, PDE8A, GSPT1, IFNGR1, DPY19L1, LRATD2, ATOSA, DUT, PPP6R3, BF591288, AU145563, TXNRD3, PNMA6A, ECH1, LYPLA2, TBPL1, 237214_AT, ZNRF1, AGO4, 242424_AT, R17746, ACTN4,
TEX261, MAP4K4, SLC9A3-OT1, ZNF410, ZNHIT1, NEMP1, SET, TPMT, UQCC1, RASL10B, ATM, TRMT112, FAM24B, CLDND1, TTC3, ATP6V1B2, SPTY2D1, SOCS5, HSPA5, CCDC85C, LYPLAL1, RNASEK, BTRC, ZDHHC22, LOC100507345,
ECPAS, RPL23, NUP43, POGK, AGPS, COLGALT2, TRIM24, BF436101, PWP1, LOC285074, MRPL11, LIMS1, NRN1, SLC35A4, SACS, LOC100291232, TMEM182, ATPAF1, VPS54, SLC39A13, FAM193B, FAM50A, CSK, TLCD3A, SDC4,
FLVCR1-DT, RAB22A, PAOX, LOC727820, TJAP1, ZNHIT6, SYK, ELOA, ARMCX3, AA398756, JAZF1, TSPAN6, EPC1, NEXN, VPS13D, B3GALNT2, PRPS1, BUD13, B3GALT6, SNRNP27, TRIM45, SLC29A2, 230655_AT, ZNF529, MYG1,
SNAPIN, DENND11, PDGFD, DPYSL4, CD58, DCXR, ATG4B, BE883841, TMEM223, ULK2, TRPM7, GLS2, PTX3, DLEU1, PREX1, DMAC2, HOMER2, AW770320, ZDHHC3, VBP1, GRTP1, FAM216A, RPL10, TOR1AIP1, RAB11FIP1,
FBXW9, CDK12, MAPK8, MFF, RANBP9, ZNF503, SNAP29, TLE3, CAND1, RCN1, S100A11, ARSJ, NPIPB15, SMOC1, NOP10, CMBL, STX3, AP1B1, TSPAN33, GPR63, RBM24, AKAP12, ACTB, COPRS, BARD1,
MRPL9, HMCES, SGTB, THAP10, RALGPS2, EIF2B3, TWF1, ARFGEF2, AI122776, SLC25A28, CDK5, FBXL20, EHD4, INTS8, ZNF519, RCAN3, SPTBN1, TMED5, ATG101, ENTPD6, LTAP1, 228541_X_AT, LOC100288152, VKORC1, ANXA1,
237885_AT, HSD17B10, TMEM108, FNBP4, WTAP, LRRC37B, LOC100130987, AI810266, SMIM15, 244049_AT, BF512028, DNMT3B, VARS2, TMEM74B, DCUN1D4, SLC39A14, TTC39A, VCF1, ASPHD1, ZNF546, LOC96610, PTPA, ZBTB4, TDRKH, TOMM34,
NDUFAF5, TEKT4P2, ANKH, FGD6, SRXN1, HECTD1, AA664350, AK022100, FUNDC2, PGAP2, ANKRD52, APRT, BLMH, TSR2, PES1, ACOT13, LAMTOR5, AK096932, CEP70, AW069499, HSPA4, NSUN4, FOXA3, CRAMP1, ZXDC,
KHDRBS1, ATPSCKMT, RAB5IF, CCNG1, ING1, TPT1-AS1, DNAJB14, CCDC71L, DAP, YIF1A, NAALAD2, KLF11, 227432_S_AT, ARL10, T82147, LOC100129195, TXNRD1, MTCL1, BF724558, RAP1B, NUP85, VTI1A, ITSN2, ZZZ3, STK38L,
BICC1, OSBPL2, TMEM168, KHSRP, RPS6KA3, LOC100233156, ATAT1, PCMTD1, ANKRD40, SMYD4, ISCA1, L2HGDH, DYNC2H1, AUTS2, COA1, GIGYF2, CEP170B, ATP5IF1, PACRGL, CBX5, IFT70A, AI360832, HES6, H2AC8, TMTC2,
ICE2, AHI1, NDNF, PHLDA2, F11R, GTF2H1, 238646_AT, LOC100190986, HERPUD2, KDM4D, COX14, EIF1, MT1F, ATG13, AA928257, MAT2B, CENPU, TNFRSF1A, DPY19L2, PREP, EAPP, SPATA18, DHRS1, PPP6R1, XPO6,
FANCL, CLDN11, BRMS1, CFLAR, STAC, MRPL16, MARK2, MB21D2, AL136790, PROSER1, HTR7P1, SULT1A2, AA629068, ANGEL2, TNFAIP1, ZFP36L2, PTEN, AGRN, MXRA7, CHD6, ZFP62, CORO7, IMMP1L, ESF1, SAMHD1,
TXNDC16, GPC4, URI1, YPEL5, UTP11, KIF3B, MRPS21, CAMKMT, AI743557, CARF, PCMT1, HAGH, FLJ45445, ZNF84, 235889_AT, SKP2, BBX, ABCF2, THEM4, SSX2IP, W26593, GLMN, DHTKD1, SMOC2, PSMD11,
ARPC5, SLX9, DNAJC12, CBX2, 236153_AT, MAPRE2, PLPP6, ZNF599, CDC42EP3, AI139990, OTUD4, PIGO, RGMA, RPL3, DYRK2, PRNP, SLF1, PNMA2, DUSP16, LPAR2, ACTL6B, TMEM68, PPP1R21, HLA-DRB1, NDUFAF2,
BMAL1, TBCA, LOC100507486, EIF5A2, SLC39A4, HINT3, TMED4, RPRD1B, GDF11, FLJ44342, PALD1, RTCA, LGALS1, ANXA5, NTAN1, AW140122, 230675_AT, CTSB, JMJD6, ZNF346, EIF4EBP2, NDUFA13, AV699781, TMEM200A, ST6GALNAC4,
CYB5A, OGFOD3, ESCO2, TXNDC17, SPATA33, TTLL1, ISG20, EYA4, TTC31, RBMX, WDR20, KRT10-AS1, AW272333, SIRT6, CUL4B, TMF1, CCSAP, NRF1, ATP6V0B, TMEM237, PSMB5, COPS7B, AW292830, FCHSD2, ADNP,
GXYLT2, TMEM33, SYN2, ACOT8, ARF1, TRIM68, MKLN1, ZNF226, KMT5B, CSTF1, NAT14, FER, POLR3K, LOC100505730, GTF3A, ESYT1, ARB2A, NDUFA8, MAGEB2, BF032023, LOC728342, MARCKSL1, SLC35E1, NUDT13, NFYC,
CHKB-CPT1B, SEC11C, LIN52, NOB1, TMEM145, BLOC1S2, HERC4, SLC12A6, IGSF9B, KIF26A, DPP7, IKZF5, TMEM9B, UBTD2, IQCH-AS1, SPRN, AA204752, TARDBP, TRIT1, CLTA, SARNP, 238944_AT, TMBIM4, DYNC1LI2, SESN1,
TAF7L, FSAF1, PRRC2B, PSMA6, RERE, COMMD4, ARID2, DNAJA3, NTPCR, PARP6, ZDHHC9, PAGR1, GOPC, ARFGAP3, DARS2, EXO5, MITD1, LCA5, PLPP1, DCPS, APOBEC3B, AW029203, PYGO1, OST4, SCAMP2,
NBR1, AMZ2, KCTD6, PHTF1, HDAC6, SERPINB1, IFTAP, CLK4, 236974_AT, SH3GL1, SF3A1, AA938184, MPP7, CSE1L, H2BC7, SETD4, SELENBP1, RHOQ, LOC253842, NICOL1, PCNT, DDAH1, DMAC1, LOC100507239, MMD,
MRPL47, SLC43A1, NDUFC1, RRN3P1, SHISA5, CHEK1, SYT17, ATP8A1, HCFC1R1, KPNA6, ZBED10P, WDHD1, GRHL1, RPL26L1, PELI2, MT2A, LOC286367, ZNF260, SPOPL, PI4KB, SEC23A, SERF2, GTF3C5, MGAT4A, SMPDL3B,
CEP95, PPP1R12A, USP37, TPM1, PURB, AW962705, NDUFS6, ZDHHC13, ZNF594, AW026295, RNF157, TMOD1, SMIM12, PGBD1, MAOA, VSTM4, CEP290, PARL, TMEM54, SEC31B, OSBPL9, FYCO1, TEX15, KLHL9, TMTC3,
GNPDA1, SLC25A44, SASS6, DYNC1I2, OSBPL10, FAM3A, SNAP47, CREBZF, ACBD3, GPCPD1, DUSP3, TBCK, AK055438, ZDBF2, MICU1, SEH1L, SHISA2, EIF2B2, HEG1, LOC100134445, PRKCB, ADCY3, NUP98, TMEM260, 237681_AT,
TRIM16, SERINC3, FASTKD1, OBI1, SPNS1, STUB1, PDXDC1, UQCRH, LRIG3, BE962709, NSRP1, ID4, DNAJC16, RNF114, ZNF550, ABHD2, ZNF273, CCNG2, 230917_AT, MAPK1IP1L, SMARCA1, BE875072, KDM1A, SDCCAG8, SLC25A24,
IL11RA, PHF20, ZMYM6, ZDHHC16, JPH3, RAB11FIP4, NAA40, TRMT10C, SPR, TRIM44, ZNF134, SLC25A29, DSC2, PRDX3, AURKAIP1, 231086_AT, SNUPN, BICD1, UBAP1, SPPL2A, STAMBPL1, SELENOT, ZNF875, PATJ, HS1BP3,
UCK2, NUB1, AA825243, AK022980, LRRC57, LOC100510507, TMEFF1, H2AC17, CEP85L, H19488, POLR2F, RUNX1, UBE4B, AP2S1, MPPED2, ABITRAM, AUP1, EIF2B5, CXADR, YTHDC1, YES1, AA565509, UBLCP1, W68845, FAM177A1,
ABHD12, KDELR3, SIPA1L2, WDR6, ELOVL1, FPGS, ISY1, EGFL8, POPDC3, HMGB2, ZNF420, MBD6, FDPS, LOC100506748, UBXN2B, RNF19B, DCTPP1, LUZP1, KCTD12, SPIN4, SDK2, HOXA10, AI656728, FZD3, SFN,
THAP9, BEX4, ZNF395, ATRNL1, GJA1, PLSCR3, TMEM161B, HOXB13, AW117383, RALB, PPP2R5A, ADPRS, UCHL1, USP36, MPPE1, CPNE3, ELOC, IFI35, AI693407, LOC440173, LLPH, SPG21, TMED2, LOC100271836, REPIN1,
AI681888, KIF5A, 222275_AT, W57613, LOC100507246, NUS1, DISP2, AW024350, GLRX, CHMP2A, AW051952, RPAP2, BE965311, SEC62, PNN, DMAC2L, ADAT2, GABPB2, FAM120AOS, RBM4, TCP11L1, MICA, PLEKHB2, PPAT, GPR27,
TASP1, LRP11, AP2A2, TOX4, FZD6, BUD23, TMEM129, LOC730631, CARNMT1, PITHD1, DNAJC21, LMAN1, KLHL13, LOC644656, PAM16, HSBP1, ADK, HOXA1, TTC5, CCT6A, PET100, APBB2, RHOT2, MREG, ARL17A,
STRA13, CPEB4, IFT140, TMEM132E, FBXL16, SPAST, BRWD1, TAF4B, BE383308, SERINC5, ATP6AP1L, C15orf61, PAQR5, NR2C2, NSF, NFE2L3, TRAPPC13, AW962458, AU151944, ACVR2B, AHSA1, STK40, CTPS2, RLIG1, ADAMTS13,
UBQLN2, RNF126, FBXO16, NDFIP1, TNRC18, LTO1, SUGP2, CC2D1A, OLMALINC, RNPEP, ZNF444, TNPO3, BG231979, ARGLU1, MAP7, ADSS2, SOS2, SCFD2, HDAC8, CKAP4, HLA-DPA1, NXT1, MSH3, GNAI1, TFB1M,
RAB26, TXNDC5, NBPF10, TRIM59, NUDT21, GINS2, LIMA1, DPM3, LIMCH1, PPP1R16B, CPAP, H6PD, EMP3, STX12, TRIM9, RETREG1, EMC8, GAD1, MMP24, LOC388780, SLC35C1, NRCAM, NEDD1, COA6, SYNGR2,
MAP4, CCNK, TMUB2, RASA2, KBTBD11, TSPAN17, RBPMS, XRCC5, AW136032, NAPEPLD, CHST11, TRIAP1, RAC2, MROH7, GOLGA3, RHOU, CKMT1A, SERTAD4-AS1, STEAP3, GRN, CERK, CFAP418, AAMDC, ZNF451, SCAMP5,
SUN1, AI921844, MFN2, PEA15, INAVA, RBM23, GSEC, MPZL3, SNHG9, HOXB9, JAK1, EAF1, COPB1, AW880875, EIF2AK4, AMACR, KBTBD6, GPR161, SHPRH, SLC44A5, GPRASP2, SENP6, LINC01560, ARFIP1, TRAF7,
NPL, GPHRB, GPAT3, RALA, PFDN6, SETD7, TRNT1, PI4KAP1, SEZ6L2, ATAD3A, MTREX, PLEKHJ1, MLLT11, CANT1, SPC25, OCIAD1, MYL12A, WASF3, NELFB, SSR4, GABARAP, SLC35F5, SYNJ2BP, ZDHHC2, N66727,
SRSF4, SUPT4H1, DGLUCY, GTF3C2, TRIM2, MDH2, SIM2, COPB2, TBL2, SKP1, ARHGEF4, APOBEC3C, 235459_AT, LINC00662, SLX1A, HSP90AA1, RPL36AL, 241156_AT, CAMK2N2, EP400P1, DNAJB11, BMPR2, EXOSC8, CDK19, TMEM144,
MAN2C1, 243356_AT, HGS, QPCT, ZNF318, GBE1, ZCCHC7, AREL1, PFDN5, HABP4, SHQ1, ARF3, ZNF302, RAB3D, FAM222B, ARID4A, LOC100505679, YTHDF3, C6orf120, SNTB1, C9orf40, SERPINF1, AU144449, CARD8, BC021806,
TSPAN5, EIF5A, HOMER1, LSM6, FAM199X, UBE3B, GTF2E1, PPARD, TYK2, MT1H, LSM5, RESF1, PTGES3, HOXA5, YIPF6, ANKIB1, AW665279, NELFCD, WDR26, TMED9, ITFG2, BE271180, LOC399753, ZNF204P, AFG3L2,
TTLL12, PFDN1, ZNF182, MBNL3, BANF1, TMEM160, AA528157, ADAM23, SMAD2, PTCHD3P1, GSTO2, PPP2R5C, TEX2, RRAS, PCID2, VPS4B, AFDN, AW665080, CCNT2, LOC100292909, PPFIA1, GPATCH2, RAD51C, UGT8, TSHZ1,
ANKS6, AVPI1, 229434_AT, AF194537, CDC42EP4, LOC100507110, LOC642852, AA046941, AI569997, TPD52, SSR1, YME1L1, SEPTIN8, AV699382, ANKRD28, TBC1D15, SMU1, NFKBIB, HOOK2, PABPC1L, LONRF3, CPSF6, LTB4R, EXPH5, RTF2,
SLC25A22, LOC729680, FBXO33, TMEM87A, ZNF211, RPS27A, GPM6A, USF2, DIS3L2, SMG9, PPP3CA, KYAT3, TSPAN13, WAC, RIPPLY2, MYO1D, ABHD13, ST20-AS1, SLC25A21-AS1, 220914_AT, AA031832, KIF11, SERPINH1, DZIP3, 1557521_A_AT,
TGFBR3, FAM81A, AGL, ZNF593, PRRG4, SLC35G2, SIX3, PGRMC2, TENT5C, PIGV, NXPE3, CTDSPL, SLC6A8, BF940010, FBXO41, SLC35D3, TICRR, NOP16, ZNF559, KRT8, CROT, HYI, HOXB7, INSYN1, NKAPD1,
GOLGB1, TBC1D9, DACH1, DCUN1D1, DTWD1, PEX13, JMJD4, KLHL41, TMEM126A, PAK2, TRAPPC2, AI827550, SMIM7, R40373, GNG12, TAOK1, AI122555, HSDL1, RNF41, MRPL44, MAPKAP1, INPP5E, BE466139, CAND2, WDR48,
HOXD13, HDGFL3, PMS1, VPS37A, GOSR2, B3GAT2, LYPD6, AK021423, MAPT, BF515485, CDO1, ANKRD36B, MYO19, TMEM200C, 241867_AT, GMPS, SCO1, SLC33A1, UCK1, NAA15, IL6ST, MPLKIP, HHEX, MRTO4, BTBD7,
LSS, METTL4, THAP4, PIGH, LOC100508591, NALF2, AGO2, STK24, SLC16A1, 231316_AT, CREB1, SP3, NEMP2, PRKCH, BE646451, TLK2, CHUK, SNX8, WDFY1, ZNF264, CBLB, AI633559, TTLL3, TPP1, S100PBP,
ZNF567, AA669158, DGKE, MICAL2, PPP2R2D, 242113_AT, SNRNP200, AW629429, ATP9A, AFF1, HNRNPA2B1, ABRACL, FARSB, PRR11, CNTNAP2, STRN, 239134_AT, LOC100510485, ANXA3, HEY1, STK35, PFN2, SHTN1, SLC39A8, NSMCE2,
SRI, AACS, CILK1, B3GALNT1, GOLGA7B, MIPEP, NCAM1, ACAT1, GRAMD1C, ZNF438, SMCHD1, CEP112, ATXN1, SCAF11, RABGEF1, AA401256, NDUFAF1, AI740460, IFT172, PPP4C, COPA, LOXL1, CCND2, ATP5F1A, ARL4C,
METAP2, TRAFD1, PREPL, NAA60, GABPB1-AS1, NEK9, TUSC2, KLF3, AXIN2, MLF1, C10orf88, GABRE, MYNN, AA707390, H98113, BE787063, PLXNB2, EN2, ACTR3, RIT1, ARAP2, SLC16A10, RCC1L, LEPR, RNF11,
DUX4L2, PRR16, METTL14, HMGB1, CD164, DNAJC17, DNAJC27, PEX26, ZNF200, ARHGEF2, TMTC4, GEM, TAF3, BAZ1A, TUBGCP5, RECK, SF3B1, ZNF747, PGAP1, UTP23, SYT11, PSME3, WDR76, PTCD3, LUC7L2,
KLC1, NUCKS1, EIF3C, KIF5B, PAPSS2, TMED8, CCNYL1, TMEM184B, YAP1, RHOBTB1, PDIK1L, RBM26, PGAP4, SEMA6A, STAG1, ARMC1, KRTAP19-1, METTL15, TPCN1, STIP1, NAB1, GHITM, RNF8, CDC40, DUSP4,
ZNF622, CDKL2, 227278_AT, MBD3, INVS, PTRH2, EIF2S1, CDC50A, NUBPL, CLCN7, RAB28, MIR9-1HG, KANK1, AV756026, C1orf21, REEP1, ARID4B, RAB30, TMEM255A, SAMD5, G3BP1, MIEN1, HDHD2, MAPK1, IFNAR1,
GPR137B, BRIP1, SLC1A3, SLC25A51, NKIRAS2, HCCS, CCDC92, DMAP1, CSNK1A1, SLC25A16, TRIM25, ATP6V1E1, CCDC43, MARCKS, EIF1AX, ROCK1, SLC7A1, GFOD3P, GCAT, KPNB1, STAM, PDLIM1, RAI14, RPL13A, SLC46A3,
RGMB, OGDH, AKT3, BE501810, GFRA1, TBC1D22A, BF514509, MECP2, VCF2, UBL3, MDFIC, ZFYVE26, SRP68, ATF7, GOLT1B, NEDD4L, ASCC3, SLC39A11, COL18A1, KANSL2, SLC10A4, DTNA, ISYNA1, INPP4A, TBX18,
CFAP70, ASMTL, PITRM1, CLN3, ALMS1, LZTS1, DDX60, FOXE1, BTN3A2, NUDT5, TAB2, 243024_AT, CYB561, PUS1, CRISPLD1, PEX1, AGFG1, CHRAC1, BCKDHB, ACSL3, STAG3L1, RBM27, FIS1, KIAA1191, CDC42SE1,
MRPL48, CASP6, ZMAT1, NNT, PUS3, MEF2C, MED23, AW979272, PKN1, ATP6V1F, OXSR1, DUSP7, HPS6, TOR3A, CSTF2, AI264003, ANKRD13D, KCNC1, UQCC2, MAN1A2, HADHB, PARP12, RNF213, SDHB, 235819_AT,
ZNF532, SNX13, ANKRA2, LOC285835, ARHGAP32, ETS1, RNFT1, LOC100131607, AVL9, CALM1, MTX1, PBRM1, CSNK1G1, MRPL18, FYRD1, KTI12, MBLAC2, BBS12, MANF, RAB3GAP1, COG1, MRFAP1, LETM1, AI935541, DLG5,
USP7, SSNA1, BOD1L1, VAV3, ZNF565, PJA2, SF3A3, MTUS1, CWC27, MMAB, LOC286272, NEFL, AKAP13, RAD1, AI769673, LPCAT3, TSLIG3A, ANKRD13B, DBNDD1, STX7, TRAK1, AA971386, NEIL1, NUFIP2, SRM,
PROK2, LNP1, HELLS, TNFAIP8, COXFA4L3, PLK4, RBM5, MIS18BP1, CDC42SE2, PROCR, U53823, AI768374, CELSR2, BRCA2, CLPP, DPH3, AMPH, PSTK, LOC100287628, RANBP2, RBM18, ZNF516, ZNF805, TMEM205, OAZ1,
NOPCHAP1, DR1, SUGT1, ZNF827, DENND2C, FKBP14, 230460_AT, FAM78A, ZSCAN2, MLH1, COA5, EMILIN3, AW439242, CRK, CASD1, ZNF33B, SPIRE2, AQP3, VCP, USP4, UBE3A, FMN2, MYO5C, TERF2IP, BF513404,
TRMU, PRDX6, NDUFAF8, LYRM1, AI806909, BOD1, ERFE, PCCB, SLC22A15, GCNT2, VAMP3, STMN3, ASIC1, CARHSP1, CD2BP2, TEAD1, TSPAN12, RPS19BP1, IDE, TMLHE, SLC25A30, B4GALT2, PRR5-ARHGAP8, CAV1, C1QTNF12,
NAV1, ITPA, 242139_S_AT, MARCHF8, UBE2H, NELL2, ARL6IP5, CNIH4, PCGF6, PLPBP, ZNF850, PEX12, LOC440934, SPART, TTC19, EIF3K, LIPT1, GLA, JADE1, D2HGDH, XXYLT1, BMS1P1, EIF3I, LOC642361, ANAPC7,
SLC25A19, 229549_AT, SIRT2, ACOT1, LEPROTL1, CCT5, MAML1, OCEL1, PUSL1, DUXAP10, CDR2, NUP133, MRPL37, STRBP, PRDM6, 229757_AT, SLC5A6, GALNT1, PRR7, AI949772, LOC100506728, DNM1L, PRIMPOL, TBC1D16, PLEKHH2,
AP1S2, KCTD15, GPSM2, UBA5, CDC34, SRRM3, EHMT1, SLC39A6, ZNF281, QTGAL, HTATSF1, IFIT5, ARMC9, GPR176, FAAP20, APPL1, WDR89, ELOB, CREBL2, RAB31, AMFR, DIP2A, ACTR1A, MYDGF, AA706790,
CYP4X1, TSHZ3, PDLIM7, PPP1R14B, TRNAU1AP, KLHL12, SEC63, KPNA3, SH3RF3, LIN7A, RORA, GTPBP10, CDK2AP2, POP7, DUXAP9, KIF13A, FCF1, NRARP, SENP2, SPEN-AS1, PDSS2, TRAPPC6B, QKI, CDV3, OPN3,
VPS13B, MTA1, PAIP1, LOC100506057, TP53INP1, DDHD1, PIK3CA, CCDC88A, LOC100289294, AA766897, ANKRD27, SAMD13, NDUFA9, GLO1, LAMTOR3, KIAA2013, AI003508, RALBP1, AU144781, CPEB1, GFPT1, SLC25A15, ALG14

Study: GDS3730
